Organism: Homo sapiens
Source: Enrichr library L1000 Kinase and GPCR Perturbations
Set type: genes differentially expressed after knockdown, knockout, mutation or overexpression of the named gene
Resource: https://clue.io/

Up-regulated or higher (300):
ZNF142, HLA-DRB6, PAX7, GOLGB1, LETM1, RPS3A, BMP3, ASIC2, AP4E1, ANKZF1, PIGV, KCNJ10, LOC100506469, ZNF391, KIF25-AS1, MRAS, KAZN, ACOT11, FAM86B1, C5, LDHAL6B, PRUNE1, DCLRE1B, CYP2U1, TPT1P8,
FOXD2, ADARB2, MED7, CDK13, RPS6, DMRT1, ADRA1D, RBMXL2, TRPV5, SPATA2, SARS2, NPAS3, ACVR1B, GPR37L1, NEK11, BTG4, FKBP4, SP3P, MAP3K13, MMP14, ADRB3, CHAT, CACNA1F, CNGA3, ROS1,
LOC100507164, PRKAG2, DENND6B, KLF8, WFS1, LOC283683, LRFN3, TMEM8B, FAM13C, RPS14, MBL1P, RRN3P1, DAO, NPHP4, CPT2, TTC12, CPOX, RPL7A, SCIN, POFUT2, TNK1, TFDP1, GLB1L2, BMP10, ZNF175,
MYEF2, CTDSPL, CCDC121, FBXO22, DNAJB9, TEX15, HLA-DRB4, REN, NPFFR1, STEAP1, LOC51145, ADGB, IQCK, STK16, SMG7-AS1, PDE12, FGF23, CFAP44, GEMIN8, KIR2DS1, HTR6, INPP5B, RPS13, CADPS, OR2F2,
TAS2R9, LIMK2, ZC2HC1C, SAXO6, ETV2, TRMT9B, TNP2, BBS10, ZNF334, CYLC1, PPP4R4, B3GALT5, ZNF518A, REEP2, ASMTL-AS1, GRM8, MCM3AP, DUS4L, H2BC3, THNSL1, ZNF287, SIGLEC8, RAB28, FAF2, RECQL5,
BCO1, CEP41, ATXN3L, FAM162A, PDE6B, SCUBE3, FAM86C1P, AARS1, CDKL2, DELE1, RS1, SEMA4G, ZNF205-AS1, COX4I1, RSPH14, PECR, LPAL2, DRC3, HIC1, OR2H2, PURG, CSN2, TPT1, IGHG1, TAOK2,
FAS, ELOA2, TIGD6, ZNHIT2, STEAP3, LRRC23, COL19A1, MLNR, RHD, FCN2, MYO10, ACSBG1, MC3R, NKX2-5, CCDC33, BTN2A3P, CAPN10, MFAP3L, WNT1, DNAH6, DNAJC16, RHCE, ADCK2, ZNF550, IGH,
BPY2, GABRR2, DRC11, SYN3, SLC14A2, NFS1, RNF32, IFT27, CCDC30, LOC57399, PAK4, RPS20, CACNB2, PNLIPRP2, HCG4, FAM106A, CEP250, CTAGE11P, UTS2, F2RL2, RPL30, VENTXP1, LOC1720, BBS9, EIF3K,
TSNAXIP1, LRRC36, HIPK2, SPACA9, MORC1, RETREG2, DYNC2LI1, GPR75, TANK, PIK3R4, STX2, SPATA6L, CHRNB4, SMPD2, SUN1, TMED7, FCGR1A, TEX13A, PPIA, WHRN, SMURF1, VPS50, CFAP46, INHA, MDM2,
IL1RAPL2, HS3ST3B1, RPL39, SLC5A12, CROCC, RPL9, NDUFAF5, MTMR8, LUZP2, HERC2P3, TRIM10, MTNR1A, TMEM209, RFX3, LINC00588, TGFA, ADAM3A, NCR1, MAPK8, BET1L, HNRNPA3P1, PIDD1, TLL2, GCM1, COL4A3,
ZNF318, KCNQ3, NOS1AP, EEF2KMT, ALDOC, OR2W1, TEF, DNAI2, LOC100130741, WSCD2, GPN2, TNFAIP3, NIPAL3, ZBTB14, DENND2D, RPL7, GUCA1A, MYCBP, UROD, PPARA, BTF3P11, ACTMAP, GNAZ, GNAI1, PEX11A,
MED31, HSF2BP, ACAP2, ORAI3, CERNA1, CCL7, CUL7, SSX7, RPL37, PACRG, CHRNE, DGCR11, MSH6, RHAG, PPIAL4A, BLTP1, IFT56, NMT1, RPLP1, RAD50, ASIC3, RIT2, LOC441601, CDK5R1, CFAP43

Down-regulated or lower (300):
CEACAM4 SLC6A7 RPL23AP53 KCNC2 AFG2B RGS6 ZNF384 SUGP1 MYH7 CHMP4A BAIAP2 MSL3 TLX1 CDX4 CCDC85C KCNAB2 AGRP SDF2 TADA2A GTSE1 TNFSF11 KCNK7 RND3 OGFR RREB1
SAFB PCDHA2 CD180 FRMD4B NCAPH2 UCP3 PSPN ELP6 FLJ11710 KLF17P1 HNRNPDL TTK KIF22 IKZF4 ATF7IP TEDAR ARR3 PRLH ERAL1 TAGLN S100A5 EXOSC2 VEZT JPH2 DIAPH3
C2CD5 ZNF8 CARD10 NUP214 WIPI2 GRIN2C NPY2R PPP2R5D ATF6 FANCA NFRKB NEURL1 RBM34 INTS7 CCN1 SLC6A11 TRAF6 PCDHA10 KCNQ4 NOC4L CNGB1 ERAP2 C3orf36 PITX3 RDH8
RBM5 NCLN LIMK1 PRSS23 SHC3 KRT84 KRT35 HDAC6 PXDN NEU2 AP5Z1 CCN2 TNK2 GJC2 WIF1 KLHL1 POU6F1 ZSCAN2 DOK3 FOXN1 E2F1 GEMIN2 PRKCG TNR IFNA10
ESPN IL36A SCN2B SCAND2P ACSM1 MAP7D3 RHBDD3 LOC100506571 NRL SPP2 HIF1A VIM SMAD9 PSMC1 GRTP1 ASMT TRAIP MAP3K6 HR GLP1R R3HDM1 MTNR1B FOXP3 INSRR ENOX1
APOBEC2 LOC79999 CENPM CEMIP2 ALKBH4 LHX5 DUSP26 GPR107 ENY2 CACNA1I DCAF13 ALPI PIN1P1 GPR45 DHX57 PTPRS NUP188 PATZ1 L2HGDH TULP1 UCN FZR1 GMIP GPT DCAF15
FKRP HTR1A CACNA1S PPP5C DSN1 AGER WDR25 TXNRD2 GTPBP1 SH2D3C TNFRSF8 SLC12A4 CHRD CLIP1 ANKRD2 PPP1R3A C14ORF56 CASK MYL3 USP22 NPAS1 P3H3 PKD2L1 GGTLC2 ADAMTS13
TPSG1 TRDN BLVRA GOLGA2 DDX51 POLDIP2 RPL3L CRYBB2 UBE2B C1orf35 MED27 BUB1 TFIP11 CASQ1 F10 SAE1 SOX1 AMN SUPT6H YJU2 NECTIN1 ZNF174 NRDE2 ZNF76 LPL
LIMD1 WRAP53 PSORS1C2 CDK2 CCDC57 TUB DKFZP434A062 LOC100129648 MYL10 KDM5A DNMT3L RTEL1 KMT2D GFER EPB41L2 SCN8A RAB3GAP1 HAND2 MRTFA SGCA DDX31 LRRC14 ATP6V0A2 RBM19 APOC4
ZNF821 FARS2 VWA7 HUWE1 OSM SAFB2 CACNB1 ATP6V1D ZFTRAF1 LY6G6E COQ3 WDR62 INO80D SACK1E PDX1 TCAP CACNG1 LTF TBC1D8 EXOG C12orf43 TRPM8 WNT8B OPRL1 TIMELESS
CDH22 SUV39H2 DCAKD HCFC2 PRX TBR1 TLR6 CDK5R2 H2AP HRH3 FUT5 STK25 POLE SLC25A30 GNAT3 S100A13 NMT2 SDK2 YARS2 LOC100131510 FGF6 CLCN1 PRR34 TSSK1B GLE1
DYRK1A CDKN2D NGB COLQ USP9X ARL4D MTMR1 DDX47 OR7E24 BOK TAFAZZIN SBNO1 MECP2 XRCC6 GLMN NENF TMEM151B MORC2 CRYGC TRBC2 TUBA3C CHAF1A B4GALNT1 HAUS7 DRICH1

Gene list: CASK knockdown 96h HA1E
